# GABBR2 knockdown 96h HT29

Organism: Homo sapiens
Source: Enrichr library L1000 Kinase and GPCR Perturbations
Set type: genes differentially expressed after knockdown, knockout, mutation or overexpression of the named gene
Resource: https://clue.io/

Up-regulated or higher (300):
AAK1, AANAT, ABHD6, ACOX2, ADRB3, AGGF1, AGL, AKIRIN1, AKT2, ALDH1L1, ANXA9, AOAH, APOC4, AQP8, ARHGAP44, ARK2N, ART4, ARTN, ATP2B3, ATP6V1D, ATP6V1G2, BAGE, BAZ2B, BEST2, BICDL1,
BICRAL, BIN3-IT1, BRAP, BRF1, BTBD7, BTN2A2, CAB39L, CABP1, CACNA1H, CALML5, CBR3, CBX2, CCAR2, CCDC71, CCNH, CCPG1, CD209, CD7, CDC42EP3, CDC50A, CDKL2, CDX1, CEACAM5, CHCHD7, CHRNA4,
CINP, CIRSR, CLCN2, CLEC1A, CLN3, CLOCK, CLP1, CLXN, CMC2, CNOT4, CNOT9, COL11A2, COL16A1, COL2A1, COX4I1, CPLANE1, CSGALNACT1, CXCR3, CYB5R1, CYP2D6, DAZAP1, DDA1, DDRGK1, DGKQ, DHDDS,
DMPK, DNAJB2, DNAJC16, DNMT3L, DRD4, DRICH1, DUSP9, EBNA1BP2, EIF1, EIF3H, ELK1, EN2, ETV3, EXTL3, FBRS, FBXO11, FGF16, FIP1L1, FOXB1, FOXD3, FOXN1, FSTL4, FUT5, FXN, GBX1,
GDF11, GDF9, GLP1R, GPER1, GPR27, GPRASP3, GREB1L, GRIN1, H1-2, H1-5, H2AC15, H2BC13, H4C5, H4C7, HBD, HCG26, HCN2, HCP5, HDHD3, HES2, HEXIM1, HOXB8, HRH2, HS6ST1, IBSP,
IFNA2, IFT54, IGF2R, IGHM, IGSF9B, IL21R, IQSEC3, IRF1, KCNC3, KCNE1, KCNIP1, KCNJ5, KCTD17, KIAA0087, KIF17, KIN, KLF12, KLF17P1, KLHL11, KLHL22, KLHL28, KRR1, KRT37, KRT6A, LAMTOR5,
LIN37, LOC729164, LRRC37A4P, LRRN2, LSM6, LZTR1, MAD2L1BP, MAGEC3, MAPK11, MAPK4, MAVS, MBD4, MC3R, MCAT, MCFD2, MCHR1, MCUB, MIA2, MINK1, MIP, MKLN1, MLL4, MMP14, MRM1, MRPL34,
MRS2, MUC8, MVP, MYCN, MYH14, MYH7B, MYRIP, NCAM2, NDUFA13, NECAP1, NEUROD6, NIPAL2, NKX6-1, NMRK2, NMUR1, NPY1R, NR5A1, NRIP2, NT5M, NXPE4, NYX, ODR4, OR7C1, OSBPL2, OSGIN1,
P2RX6, PARL, PAX7, PAX8, PBX2, PCDH1, PCDHA10, PCDHA5, PCDHB13, PCDHB3, PCDHGA3, PCDHGC3, PCYT1B, PDE1B, PDGFB, PECAM1, PES1, PKLR, PLCH1, PLD2, PNMT, POPDC2, PPARA, PPARD, PPP1R12B,
PRDM1, PRDM2, PRKAB2, PRKCE, PSMB1, PTPRU, QPCT, RAB40AL, RAB4A, RAD23A, RALGPS1, RASGRF1, RASGRP2, RGR, RGS10, RIC8B, RIPOR2, RNF216, RNGTT, RSRP1, RYR2, SCNN1D, SEC14L1, SECTM1, SEMA4G,
SERPINB13, SLC35F5, SLC38A3, SLC6A15, SMAP1, SMURF1, SNPH, SP110, SRCAP, SRD5A3, SRP19, SSR2, SSX1, ST6GAL1, SULT1B1, SUPT3H, TAGLN2, TANC2, TAOK2, TBX10, TESMIN, TLL2, TLR6, TMEM214, TNR,
TNRC6B, TRIO, TRMT1, TRMT61A, TRPC2, TRPM6, TSGA10, UQCR11, USP6, WASF1, WBP4, WNT6, WWP2, YARS2, YIPF3, ZC2HC1C, ZCCHC14, ZFYVE9, ZKSCAN4, ZMYM5, ZNF224, ZNF280D, ZNF571, ZNF770, ZNF778

Down-regulated or lower (300):
A4GNT, AASS, ABCC8, ABHD14A, ACE2, ACIN1, ACTMAP, ACTN3, ACTR5, ADAMTS2, ADISSP, AGO1, AHCYL1, AKT3, ALG12, ALG8, AMPD2, ANGEL1, ANP32A, ANP32B, APH1A, APOBEC3C, ARF6, ARHGAP11A, ARHGAP24,
ARID4A, ARRB1, ASB1, ASF1B, ASH1L, ATG3, ATMIN, ATP10B, ATP2C1, ATP7A, AZU1, BANF1, BCKDHA, BFSP1, BMP8B, BNC2, BRCA2, BTNL8, C9orf40, CACNA1S, CADM3, CADPS, CAPN1, CAV3, CCDC86,
CCDC9, CCNB1, CCT8, CDC16, CDC27, CDC7, CDK4, CDK5RAP2, CDX4, CENPM, CEP162, CEP41, CFAP70, CFTR, CHD7, CHP2, CMC4, CNTLN, COL6A3, CORO1B, CPQ, CSF1, DCAF1, DDX1, DENND4B,
DLX4, DMAC2L, DNA2, DPYSL2, DSC3, DSN1, DTX2P1-UPK3BP1-PMS2P11, DUSP3, EFCC1, EIF1AX, EIF4EBP1, ENO3, ENPP4, ERCC6L, EXOC6B, EYA3, FAM182B, FEN1, FLRT1, FOXL2, FOXRED2, GABARAPL3, GATA2, GATB, GJB3,
GLT8D2, GMPS, GNAI3, GNG13, GPR107, GPR25, GPR31, GRAMD1C, GRSF1, GTF2A2, GTF3A, H3-4, HCK, HEPH, HERC3, HKDC1, HLF, HNRNPD, HOXB3, HOXD12, HSPA8, IDE, IFNA6, IFNGR2, IL10,
IL10RB, INSIG2, IPO4, ITGAE, KCNK10, KCTD2, KIF11, KIF20B, KIF2C, KRT38, LARP4B, LGALS14, LMCD1, LMNB1, LOC100507164, LOC155060, LRRC40, LSM12, MAGT1, MANBA, MAP1LC3C, MAP2K2, MAPRE1, MCUR1, METTL18,
MINDY3, MIS18A, MSC, MTCH2, NCK2, NFIB, NFKB1, NFRKB, NMT2, NOL10, NOL6, NPC1L1, NPTXR, NRL, NRXN1, NSL1, NSMAF, NUP107, NUP160, NUP85, NUP88, OTUD7B, OVGP1, P2RY14, P4HB,
PACC1, PAK2, PAX3, PCBP1, PDE6D, PHF20, PILRB, PISD, PITX2, PLEKHG6, PLPPR3, POF1B, POLD3, POLE, POMP, POU5F1P4, PPFIA4, PPIH, PPP2R5D, PPP6C, PPP6R3, PRDM11, PRKN, PRSS53, PSMD1,
PTP4A2, PTPA, PTTG3P, PUF60, PXMP2, RAD9A, RALGAPB, RASSF7, RBM4B, RDH8, RECK, RECQL4, RHBDD3, RHOBTB1, RIMS3, RNH1, RPL27, RPL3, RPL37, RPP38, RPS10, RPS16, RPS19, RPS20, RPS23,
RPS29, RPS4X, RPS6KA1, RUNX1T1, SBSPON, SCAF11, SCIN, SDHB, SEPTIN11, SERINC3, SERPINE1, SETD1A, SF3B1, SFI1, SFPQ, SIRT3, SLC15A1, SLC25A22, SLC2A9, SLC75A1, SMIM7, SOCS3, SORL1, SPATA20, SPECC1L,
SPOUT1, SPRED2, SREK1IP1, SRRT, SSBP1, SSTR4, SSX3, STAG2, STK25, SUCLG1, TAF10, TBCCD1, TBCE, TCEA1, TCEAL4, TERF2, TFIP11, TGFB1I1, TIMELESS, TLN2, TMCO1, TMEM164, TMEM222, TMEM255A, TMEM97,
TMPRSS15, TMPRSS2, TNFAIP2, TNFRSF10D, TNNC1, TNS3, TRIM28, TSG101, TTLL5, UBASH3A, UBE3C, UBOX5, UBQLN2, UNC93A, WDR4, WDR70, WWOX, XYLB, YLPM1, YWHAB, ZBTB18, ZMYM4, ZNF202, ZNF302, ZNF384
